Organism: Homo sapiens
Source: CM4AI KOLF21J CRISPRi Gene Perturbation Atlas, Harmonizome

Up-regulated genes (299):
A1CF ABCA5 ABCB11 ACAN ACOT12 ACSBG2 ADAMTS14 ADCY4 AGFG1 AHNAK2 AIFM3 AKAP14 ALG1 ALX1 ALX4 AMDHD1 ANKRD31 ANXA2R AQP8 ARFRP1 ARMC9 ARMH2 ASB4 ATP1A4 BDH1
BHLHA9 BTBD19 BTN1A1 C13orf46 C16orf86 C19orf53 C1orf146 C1orf162 C20orf203 C2CD4B C2CD4D C5orf47 C9 CACNG3 CAPN14 CAPN6 CAPN9 CCDC152 CCDC83 CCN5 CCN6 CD164L2 CD53 CD69 CD96
CDH11 CDH13 CELA2A CERS3 CFAP47 CFAP97D1 CFHR3 CHRNA10 CHRNG CHTF18 CIBAR2 CIMIP2C CLDN22 CLEC19A CLEC3A CLEC4C CLNK CNR2 COX6A2 CPEB1 CPED1 CPHXL CSGALNACT1 CSH2 CTF1
CTSS CXCL13 CXCL14 CXCL2 DCAF12 DEPP1 DMRTB1 DNAAF9 DOCK11 DOT1L DRC12 DRP2 EDN1 EGR2 ELOA EMP1 ENDOV ENTPD8 EPPIN ERVFRD-1 ETV2 FABP12 FAM186A FAT4 FCGR2A
FCN3 FETUB FGF23 FLRT3 FNDC8 FPR3 GABBR2 GABRR3 GAGE10 GAL GAPDHS GJA10 GOLGA8K GPC6 GPR149 GPR85 GYS1 GYS2 H2BW1 HDIP1 HES3 HMGN5 HSBP1L1 IAPP IFIT2
IGIP IKZF4 IL10RA IL25 INHBC IQCF1 IRF8 ISLR ITGA7 JAML KCNC2 KCND3 KCNH3 KLK14 KNCN KNL1 KXD1 LAMP5 LCN2 LCT LHFPL1 LILRB3 LOC114841035 LY6G6C MAGED4
MAGIX MAP3K19 MEIS1 MEIS2 MEPCE MINAR1 MKRN3 MPPED1 MPZL2 MS4A15 MYMK NBPF20 NEU4 NLRC3 NLRP14 NOTCH2NLB NOX3 NPAP1 NPBWR1 NPPA NTN5 NUDT14 NWD2 ODAD3 OR52H1
OSGEP OVOL3 OXGR1 OXT PARD6A PAX6 PCDHA4 PCDHGA3 PDE8B PGM5 PIK3C2G PIRT PIWIL3 PLA2G10 PLA2G12A PLEKHG7 PLGLB2 PNLIPRP2 PNOC PPP1CC PPP2R2B PPT1 PRH2 PRND PROP1
PRR4 PRSS36 PSD2 PSME1 PTCRA PTGS1 PTPN2 RAB11B RAD51AP2 RAMP3 RARB RBP4 RERGL RGS4 RNF10 RNF113B RNGTT ROBO4 SASH1 SBNO1 SCNN1G SCT SERPINB8 SERPINC1 SEZ6L
SFTPA2 SHE SIM2 SIT1 SLC16A6 SLC22A14 SLC24A5 SLC25A41 SLC35A3 SLC35G5 SLC6A2 SLC9C2 SMCO2 SMIM35 SMLR1 SMPD3 SNTN SPAM1 SPATA20 SPIDR SPINK14 SPINT4 SST SVIL TBC1D3L
TBX15 TBX20 TCIM TECRL TEX26 TEX264 TFCP2L1 THPO TICAM1 TLE6 TMCO1 TMEM100 TMEM140 TMEM176B TMEM275 TMEM86B TMPRSS4 TMSB15A TNFRSF18 TNRC6A TOP2B TRIM60 TRPM1 TRUB1 TSGA10IP
TSKS TSPAN5 TTLL2 UCN UCP3 UPK1A UROC1 VAMP5 VAV3 VSIG10L2 VSIG2 VSIR VTI1B WDR18 WFDC9 WIPF1 XPO1 ZCCHC12 ZFP92 ZNF296 ZNF429 ZNF441 ZNF532 ZNF648

Silenced gene: KRTCAP2
